# BRD-K02708799_GSK-1059615_BT20_24_h_10_um

Organism: Homo sapiens
Source: Harmonizome dataset LINCS L1000 CMAP Signatures of Differentially Expressed Genes for Small Molecules
Set type: small molecule perturbation
Association: gene-small molecule associations by differential expression of gene following small molecule perturbation
Measurement: gene expression by L1000 assay

Increased expression (145):
IFI16, RESF1, CDK5RAP3, ISG20, ABHD4, BCL6, CALCOCO1, MOK, TNC, SOD2, ARMCX1, LBH, EGFR, ERBB4, F13A1, STK38L, TWIST1, FKBP11, KLF9, CDK19, TRPS1, IGF2BP3, ARHGEF12, DHRS3, SERPINF1,
RAMP1, CFB, EVI2A, ANKRD36B, GLUL, TIMP3, AAMDC, GAB2, H2AC6, BAZ2B, H1-0, SOX4, H1-2, ASPN, MXI1, NIBAN1, ACKR3, RTN2, ST6GAL1, MT1F, ENPP2, SGK1, CST7, SLC35E2B, RASGRP1,
MAN2A1, CALHM2, ABCA1, LXN, YPEL5, MARF1, SAT1, ESR1, E2F2, GAS6, WIPI1, TPBG, CHN1, PILRB, MT1X, NEAT1, TMT1A, FOXO4, CPD, CHI3L1, COL1A1, COL3A1, HSD17B11, STX1A, GSDMB,
DEPP1, CCDC28A, MT1G, RSRP1, RNASE4, SCARB2, POSTN, AZGP1, TRIB2, CLEC2B, CA12, HBP1, PLEKHA5, CYTH1, SELENOP, GABARAPL1, AKAP8L, CCL20, GRN, ZNF91, SYNE3, TSC22D3, PGGHG, TXNIP, SST,
OLFM1, HECA, BSG, MACF1, MAN1A1, LGALS8, FAP, SLC1A3, TNFSF10, ADAM28, INSR, BCL3, CD74, GATA3, P4HTM, GPNMB, IL1R1, 1060P11.3, HOOK2, IDO1, LRRC15, TRD, FAXDC2, CTSS, NPTX2,
H2BC12, H2BC5, ANKRD10, PIK3IP1, TPP1, SEMA4C, C6orf62, ERBB3, TGIF1, ATP11B, DCN, LINC00342, CADM1, MT1E, MT1H, INPP4B, IRS2, TRA2A, ZNF217, APOE

Decreased expression (167):
ABCE1, ADGRG6, ADSL, AGPAT5, AK2, AK4, AKAP12, AMIGO2, ANXA3, AP2B1, ARHGAP29, ARPP19, ATF5, ATG3, ATP1B1, B9D1, BAG2, BNIP3, C1QBP, CACYBP, CAPN6, CAST, CAV1, CAV2, CAVIN1,
CBX1, CCNB1, CCT2, CCT5, CD24, CDC123, CDC25A, CDC42, CDK4, CETN2, CLIC3, COL9A3, COTL1, CSE1L, CSRP1, CYB5A, DCTPP1, DEFA5, DES, EIF5A, ELF5, ENO1, ETS2, FASN, FERMT1,
FGFR2, FLNA, FLRT3, GALE, GPI, GPRC5A, GSTM3, HPRT1, HSP90AB1, HSPA8, HSPD1, HSPE1, ID3, IRAK1, KARS1, KAZN, KCTD12, KRT17, KRT18, KRT19, KRT7, LAPTM4B, LDHB, LIMCH1, LPGAT1,
LRRC59, LSM5, MAGED1, MALL, MAPK13, MCAM, ME1, MGLL, MIF, MLF1, MMP12, MRPL12, MRPL3, MUC5B, MYL9, NDUFAF4, NME1, NOC3L, NOLC1, NQO1, NRN1, ODC1, OLFM4, PACSIN3, PAPSS2,
PBX3, PDLIM2, PDSS1, PDXK, PFKP, PGAM1, PGM1, PHB1, PHLDA1, PI3, PIK3C2B, PKM, PLAC8, PLAGL1, PLCB4, PMP22, PNO1, PNP, PON2, PPARG, PPIB, PPIC, PRMT1, PSMA4, PSMG1,
PYCR1, RALB, RAN, RANBP1, RIOX2, RPP40, RUVBL1, S100A10, S100A2, S100A7, S100P, SDF2L1, SELL, SERPINE2, SFN, SKIC8, SKP2, SLC25A46, SLPI, SNRPE, SPINT2, SPRR1A, SRM, TACSTD2, TAGLN2,
TFRC, TIMM17A, TIMM8B, TIPIN, TLCD3A, TMEM255A, TOX3, TPM1, TRIP13, TSPAN8, UBE2E3, UBE2L3, UCHL3, UQCR10, WDR77, WNT5A, YWHAE
